Organism: Homo sapiens
Source: Enrichr library LINCS L1000 Chem Pert Consensus Sigs
Set type: genes differentially expressed after treatment with a drug or compound
Resource: https://maayanlab.cloud/sigcom-lincs/#/Download

Up-regulated or higher (246):
A2M, ABCG1, ACTG2, ADAMDEC1, ADH1B, ADH5, ADORA3, ALDH2, ANXA1, APBB2, ARG2, ARHGAP15, ARHGDIB, ASPN, ATP5F1C, ATP5PB, BCAT1, BEX3, C1QA, C1R, C3, CANT1, CAST, CBR3, CCL5,
CCR5, CD14, CD163, CD53, CD84, CD8A, CDC25A, CDK4, CENPF, CEP57, CFAP20, CFI, CHAC1, CIAPIN1, CILP, CLDN10, CLEC2B, COCH, COL10A1, COL1A2, COL3A1, COL6A1, COL6A2, COL6A3, COLEC12,
COMT, COQ9, CPM, CPVL, CSF1, CSF1R, CTSK, CTSO, CTSW, CYCS, DES, DIPK1A, DKK1, DLC1, DNAJA1, DNAJB1, DOLK, DPYSL3, DTL, EMC3, ENPP1, EPCAM, FABP5, FAM162A, FDX1,
FILIP1L, FJX1, FPR3, FRZB, GAS1, GASK1B, GIMAP4, GIMAP6, GLIPR1, GMFG, GNAS, GNLY, GPM6B, GTSE1, GUCY1A1, HEXB, HLA-DQA1, HOXC6, HSPA8, HTR2B, HTRA1, ID1, IDH2, IDO1, IFRD2,
IFT25, IGF1, IKBKE, IL1R1, IL7R, ISOC1, ITGAE, ITM2A, JAM3, KIF20A, KIF5B, KLRK1, LAMA4, LAMP5, LAPTM5, LMO3, LMO4, LPAR1, LPL, LRRC17, LYZ, MCM10, MCOLN1, MEIS2, MERTK,
METTL1, MGP, MITF, MMD, MMP19, MMP2, MOXD1, MPPED2, MPZL2, MTPAP, MYH11, NCAPD3, NDUFA6, NDUFA8, NDUFAB1, NEK2, NME4, NMU, NOP56, NPY, NR2F2, NRN1, NTAN1, NUDT9, NUP85,
OLFML2B, PAK1IP1, PALMD, PAM, PAMR1, PCNA, PDE8B, PDGFC, PDLIM3, PDP1, PERP, PHLDA1, PHYH, PI3, PIGP, PLA2G2A, PLBD1, PLEKHO1, PLK1, PLN, PLPP1, PLXNC1, PPP1R1A, PPP3CA, PRKAR2B,
PRKCH, PRPF4, PRRX1, PTCH1, PWP1, RAD51C, RALGDS, RAMP1, RBMS1, RBP1, RDX, RELB, RELN, RFTN1, RGS5, RIOK2, RIOX2, RMI1, ROBO1, RPP38, RPS6KA2, RPS6KA5, RRS1, RXYLT1, SAMM50,
SASH3, SCD5, SDC2, SDHD, SEPHS2, SERPINF1, SFRP4, SIRPG, SLA, SLC26A2, SMAD1, SPARCL1, SPRR3, SRSF7, STAB1, STEAP1, STT3A, SV2B, SYT1, TCEAL9, TCF4, TDP2, TESC, TGFBR2, THAP11,
THBS4, TIAM1, TIMM8B, TLR5, TM6SF1, TMEM158, TMEM70, TMSB15A, TOMM34, TSPAN8, TYROBP, U2AF1, UBE2C, UBQLN2, UMPS, USP13, VSIG4, WDR55, WNT10B, ZFP36L1, ZFPM2

Down-regulated or lower (247):
AAMDC, ACAA1, ACKR3, ACSL1, ADNP2, AGT, AGTR1, AHCYL2, AIM2, AKR1B1, AKR1C3, ALDH8A1, ALDOB, ALG13, ANOS1, APLP2, APOBEC3A, AQP1, AR, ARG1, ARHGAP29, ARPP19, ASS1, AZU1, BEX1,
BMI1, BNIP3L, BPGM, BST1, BTG1, C1GALT1, CA12, CA2, CANX, CAPRIN2, CCDC88A, CCL20, CCN3, CCND2, CCNG2, CD151, CDC42, CDH1, CDH2, CDHR1, CDK14, CDKN1A, CDKN1B, CEACAM6, CEACAM8,
CLCA2, COL4A3, COL4A5, CPD, CPS1, CRABP2, CSTA, CTSE, CTSG, CXCL1, CXCL2, CXCL8, CYBA, CYFIP2, DDIT4, DEFB1, DHCR24, DHX40, DNAJB2, DNAJB9, DNMBP, DRAM1, DSP, EEF1D, EIF1AY,
EIF2AK3, ELANE, EPN2, EPS8L2, ERBB2, EREG, ERLIN2, EZR, FBN2, FCN1, FLRT3, FNDC3B, FOSL2, G0S2, GCA, GLDC, GLS, GLUD1, GPC4, GPD1L, GPX1, GRN, GSTA1, HDAC6, HHEX,
HMGCS1, HNRNPH2, HP, HPD, IFI27, IFI6, IFIT1, IFITM1, IFITM2, IFT20, IL1A, IL6, INHBA, INSIG1, INSIG2, IRF9, IRS2, ISG20, ITGA3, JUP, KCNJ15, KCNJ16, KDM3A, KDM6A, KHDRBS3,
KLC1, KLHDC2, KRT14, KRT7, LACTB2, LAMB3, LAMP2, LBH, LGR4, LILRA2, LIMK2, LPCAT1, LTBP3, LUC7L3, LYPLA1, LYST, MAMLD1, MAP4K3, MAPK6, ME1, MGAM, MKRN1, MS4A3, MSMO1, MSN,
MST1, MT1X, MVP, NAV2, NDNF, NDRG1, NFASC, NPC2, NPDC1, NPTX2, NXPE3, OGT, OLFM4, OXTR, PAK1, PAN2, PAPOLA, PBXIP1, PDGFA, PDZK1, PGLYRP1, PIN1, PKM, PLAGL1, PLAT,
PLEKHF2, PNMA2, POU2AF1, PROM1, PRPS1, PRTN3, PTHLH, PTX3, PUF60, QSOX1, RAD21, RB1CC1, RCBTB1, RHOB, RIOK3, RNASE2, RNASE3, RNMT, RORA, RSF1, RTN3, RUBCNL, S100A12, S100A14, SCGB2A2,
SCRIB, SEC61G, SELENBP1, SERPINA1, SERPINB2, SERPINI1, SETBP1, SGCB, SIK1, SLC19A2, SLC25A36, SLC39A6, SLC4A4, SLCO4C1, SPAG9, SPINK1, SPTBN1, STC2, STK26, SULT1C2, TAF10, TBX3, TES, TFF1, TNFRSF10B,
TOM1L1, TSC22D3, TSPAN3, UBE2E1, UBE3C, UBR4, UFM1, UGCG, UGT2B28, URI1, VAMP1, VAT1, VCAN, VPS13B, WASL, WDR11, WSB1, YPEL5, ZDHHC17, ZEB2, ZMYM2, ZNF432

Set: Flurbiprofen
